Organism: Homo sapiens
Source: Enrichr library L1000 Kinase and GPCR Perturbations
Set type: genes differentially expressed after knockdown, knockout, mutation or overexpression of the named gene
Resource: https://clue.io/

Up-regulated or higher (300):
EEF2KMT, SUV39H2, PARP11, ZFP64, IFT38, EFHC2, GRK1, TTC33, KLHL20, VAMP4, LINC00260, MSRA, MAGEL2, IQCK, EDEM1, RAB33B, FAM149B1, CMA1, ASTE1, RNF146, FOXD2, MAP3K9, ZNF257, GRIN2D, IDE,
NKX2-8, FTO, NDST1, GRM7, CACNB2, NAB1, PHAF1, ULK4, BTN2A1, TMEM59L, PIN4, ABCD2, TNR, ZNF343, MTOR, HOXA7, FAM86B1, DYRK1B, NPHP4, DFFB, SMIM14, ZNF235, KIF16B, ZNF614, FSTL4,
ZNF79, PAX2, CCL1, DDB1, CEP97, TMEM39A, PURA, SEMA6C, ZFP30, UBE2O, SYT11, HTR5A, CCPG1, CRHR2, MC3R, HOXA6, MIR600HG, FNDC3A, KLK15, NEUROG3, NCKIPSD, AIRIM, SCNN1D, THAP3, RPL9,
GLE1, GNG13, MCF2, GABARAPL2, ZSCAN32, PLA2R1, PIK3CB, AGAP2, LHX5, MMP20, PAK1, FAM86C1P, ZHX3, FICD, HIF3A, ETV7, ZKSCAN3, ARL3, B3GNT4, TOM1L2, GFRA2, DPY19L1P1, ZSCAN12, WSCD2, REST,
GPR176, SNTA1, CADM3, KERA, ZIM2, SP1, LATS1, CATSPERG, ZBTB3, OMP, ABHD8, ZFYVE21, RGP1, CEACAM4, KPNA1, ATF2, DNAAF8, TIAM2, N4BP1, C10orf95, SLC39A9, DKK3, ELL2, BMP8A, TUBA8,
TNFSF12, PDLIM7, SOCS1, PCDHA3, CTAGE11P, PRKAB2, XCR1, HLA-DRB6, SH2D3C, APBB2, ZKSCAN5, ZNF771, FBXW10B, H2AC15, H4C7, VPS13B, CCDC57, PCYT1A, CSF1, BMP8B, ZNF345, SCAND2P, KRTAP1-3, SDK2, GOSR2,
LRRC23, ZNF16, C2CD3, GRIK4, TTC22, PAPOLG, PCNX2, CAMK4, TP53I11, THNSL1, N4BP2L1, DRC11, PTPN12, RIT2, KCNA6, CHRND, RPGR, BTN2A2, QSER1, SPACA9, BFSP1, MECP2, ARL2BP, BCL2L10, ARHGEF17,
KRTAP5-9, TRIM46, INVS, IL10, GUCY2F, PANK4, BOLA1, SLC12A4, C5AR2, KCNA1, TSKS, STAM2, BTBD18, FBXO38, IFT70A, PEX14, WBP4, REEP2, INSIG2, HCG4, HDAC7, RPL30, KDM6A, DISC1, CPLANE1,
DDX25, FAF2, CEP104, FCN2, ZNF391, PPP4R2, BMP1, MAP1A, USP27X, ZNF132, PRKN, ZNF322P1, RAX, MAP3K12, BNIP1, SPATA6L, SBF1, ANGEL2, VENTXP1, ZNF510, TTI2, CCDC40, LRRC3, A4GALT, PSMD5,
RYR3, BBS1, NENF, ATXN3, CD82, PRAF2, OTOF, ERICH1, DRG2, WNT1, H6PD, KRT36, HSF2BP, TRIP11, ZSCAN26, AMPD3, NSUN7, GCK, FKBP15, PDPN, NRXN3, PIKFYVE, GIGYF2, ESRRB, MECOM,
SHPK, SLC25A42, VAV2, RHO, LYRM9, CDH8, TRIM23, FBXL18, H3C11, S100A5, FSCN2, ZNHIT2, IZUMO4, GOLGB1, NTN3, SLC28A3, BRD8, KCND1, ZKSCAN8, SLC2A4, DMP1, FLJ13224, IFT22, HYDIN, EML3,
SNED1, MFAP3, HTR7P1, RPLP1, TIMM17A, MPP2, UTP25, CEP112, PACRG, MTRF1, VAMP3, RNASEL, ID2B, MED9, ZNF205-AS1, HS6ST1, SEMA3F, B9D1, CTNND1, LOXL2, ZBTB7C, PRDM10, MAGIX, TP53TG1, SOX15

Down-regulated or lower (300):
A2M, AAK1, ACRV1, ADAMTS6, ADGRV1, ADISSP, ADRA1A, AKAP4, ANKS1B, ARIH2, ARMC7, ARPC1A, ASIC3, ASIC4, ASMT, ATF6B, ATF7IP, ATP1B4, BTBD7, BTN2A3P, BUB1, BUB3, C6orf15, CABP2, CABP5,
CACNA1G, CACNA1S, CACNG5, CASR, CCDC134, CCDC144A, CDKAL1, CEP164, CEP250, CHAC1, CHRNA10, CHRNA4, CHRNG, CLN3, CLN6, CLTA, CNTN6, CNTNAP2, COMMD4, CRACDL, CRCP, CRH, CRX, CRYGA, CRYGC,
CSN1S1, CST8, CYLC1, CYRIB, DCAF13, DDR1-DT, DDX28, DGCR11, DIO3, DLGAP1, DLX4, DLX6, DPYSL2, DPYSL4, DRICH1, ELAC2, ELOA2, ELP6, EPB41, ERC1, ERCC6L, ESS2, EXOG, F12, F2RL3,
FAM110D, FAM186A, FAM66D, FAM76A, FBXO22, FBXO40, FGF23, FGF6, FLJ21369, FOXN1, FRAS1, FURIN, FUT5, GABRG3, GDAP1L1, GDF15, GFER, GFRA3, GGA2, GIP, GIPR, GNAT1, GOLGA6A, GPR75, GRM8,
GRTP1, GUCA1B, H2AC4, H2AP, H2BC15, HAND2, HCFC1, HECW1, HGC6.3, HIVEP3, HLA-DOA, HNF1A, HNRNPA3P1, HS1BP3, HS3ST3B1, IBA57, IFNA16, IFNA17, IFNA21, IFNA7, IGHG1, IGLV6-57, INTS15, KCNA10, KCNA4,
KCNB2, KCNJ13, KCNJ14, KDM4D, KIR2DL1, KLHL25, KLRD1, KNL1, KRT8, LALBA, LARGE1, LGALS13, LILRA1, LILRA6, LINC00472, LINC01711, LOC100287483, LOC100294145, LOC100508797, LOC57399, LOC644450, MAGEB3, MAGEB4, MAP2K2, MAST2,
MBD2, MGAT5, MLL4, MLLT10, MROH9, MT4, MYCNOS, MYO7A, NACA2, NCAPH2, NCLN, NF2, NFIX, NKX6-1, NOL12, NPY2R, NPY4R, NRG2, NRL, NRXN1, NUP54, OCLM, OR10C1, OR1F1, OR2B6,
OR2S2, OR7A17, OSGIN2, OXCT2, P2RX3, PAPPA, PCDH11X, PCDHA10, PCDHGA8, PDC, PDE12, PDHA2, PDX1, PEX16, PFN1, PGAP2, PHKG2, PIDD1, PLIN2, PODXL2, POLDIP2, POLR2J4, POU4F2, PPIA, PPIAL4A,
PPP2R3C, PRAMEF10, PRAMEF12, PRDM11, PRDM9, PRO2012, PRO2964, PRR34, PSME1, PTPRJ, R3HDM1, RAD21L1, RAD51D, RAN, RARS2, RBFA, RBP3, RECQL4, RECQL5, RGSL1, RHEB, RIMS2, RMND5B, RNF185, RNF40,
RPL10, RPL17, RPL23AP53, RPL35A, RPL7, RPS16, RPS17, RPS19, RPS2, RPS29, RPS6, RPS6KA4, RRP8, RTCA, SCIN, SGCD, SLC12A3, SLC15A1, SLC18A3, SLC24A1, SLC25A22, SLC35F6, SLC66A3, SLC6A7, SLC7A5,
SLCO1A2, SLCO5A1, SNAPC4, SOX1, SPACA1, SPATA31C2, SPTLC3, SQSTM1, SRCAP, SRRT, SSNA1, SSTR5, SSX7, STRN3, TBL1Y, TBR1, TEX12, THOC5, TLL2, TMEM70, TMPRSS5, TOP3A, TOP3B, TRAP1, TRAV8-3,
TRBV10-2, TRGV5, TRMT61A, TRPC2, TTLL5, TUBB7P, TULP1, TXNL4A, U2AF2, UAP1L1, UBA6, UBE3C, UCP3, USH2A, VHL, WASHC5, WDR62, WDTC1, WNT8B, XRCC6, XYLB, ZBTB7B, ZNF280A, ZNF335, ZNF696

Set: MOK knockdown 96h HEPG2
